# FOXM1 SIRNA HUMAN GSE2222 CREEDSID GENE 853 UP

Organism: Homo sapiens
Source: ChEA3 benchmark signatures
Content: genes that go up after a single transcription factor is knocked out, knocked down or overexpressed (GEO study)

Genes (268):
ACAT1, ACOT9, ACTN4, ACTR3, ADAM9, ADI1, ADM, AKAP12, AKR1B1, ALDOA, ALPP, ANXA1, ANXA2, APP, ARHGAP29, ARHGAP5, ARPC1A, ARPC5, ATF4, ATIC, ATP1A1, ATP1B3, ATP5F1E, ATP5MF, ATP5MG,
ATP6V1E1, ATP6V1G1, AZIN1, BCAS2, BLCAP, C1QBP, CAP1, CAST, CAV1, CCN1, CCNC, CDH3, CIAO2B, CLIC1, CLTC, COX17, COX6A1, COX7A2, COX7C, COXFA4, CPA4, CRELD2, CSDE1, CSNK2B, CTCF,
CTPS1, CUTA, CXCL8, CYB5R3, DARS1, DDX21, DDX46, DDX47, EDF1, EEF1A1P9, EEF2, EIF2S2, EIF3E, EIF3F, EIF3H, EIF3L, EIF6, EMG1, ENAH, EPCAM, F3, FAU, FLNA, FN1, FNBP1,
FTH1, FTH1P5, GABARAPL2, GADD45A, GMFB, GOLPH3, GPRC5A, HDAC2, HEG1, HIF1A, HMGN2, HMGN3, HMOX1, HSPA5, IER3, ILF2, IMPDH2, INHBA, JAK1, KIF3B, KLK5, KLK6, KRT5, LAMA5, LAMB3,
LAMC1, LGALS1, LIMA1, LIPA, LMNB2, LSM3, MAEA, MAP2K1, MAPRE1, MGAT4B, MGP, MPC2, MPRIP, MRPL33, MRPS17, MT1E, MT2A, MTHFD2, MYL12B, NAA50, NACA, NAE1, NCAPD3, NCKAP1, NCOA4,
NDUFA10, NDUFA13, NDUFAB1, NDUFB1, NDUFS6, NDUFV2, NEDD8, NEK7, NGRN, NME1, NME1-NME2, OLFML3, P3H2, PAPSS1, PDCD10, PDGFC, PDIA3, PDIA6, PEPD, PFKP, PFN1, PGAM1, PKM, PNRC2, POLR2L,
PPIA, PPIB, PPIH, PPP1CC, PRSS23, PSMA5, PSMB1, PSMB3, PSMB7, PSMC1, PSMD11, PSMD2, PTPRK, RACK1, RBM15, RBPJ, RHOA, RPL10A, RPL11, RPL18, RPL18AP3, RPL22, RPL23A, RPL24, RPL26,
RPL26L1, RPL27, RPL28, RPL29, RPL31, RPL32, RPL35, RPL36, RPL36A, RPL36AL, RPL37, RPL39, RPL41, RPL6, RPL8, RPLP1, RPLP2, RPS11, RPS14, RPS15, RPS16, RPS19, RPS20, RPS21, RPS23,
RPS25, RPS26, RPS27, RPS27A, RPS3A, RPS5, RPS6, RPS7, RPS8, RPS9, RRAS2, S100P, SAE1, SARS1, SDC4, SEC24B, SERINC1, SLC20A1, SLC30A1, SLC38A2, SLIRP, SMS, SMYD2, SNRNP200, SNRPD2,
SNRPD3, SNRPF, SNX3, SOD1, SPINT1, STRAP, TALDO1, TBCA, TCEAL9, TERF2IP, TFRC, TIMM8B, TMED9, TMEM126B, TMEM38B, TMSB10, TMSB4X, TOMM6, TOP2B, TRAM1, TRIP12, TRIP13, TSPYL1, TTC19, TUBA1B,
TUBA4A, TUBB2A, TXN, UBA52, UBE2S, UBE4A, UBL3, UBL5, UQCR10, UQCRH, UXS1, VASP, VDAC2, VPS35, WDR26, WNT5A, WSB2, XPOT
